# Maraviroc

Organism: Homo sapiens
Source: Harmonizome dataset DeepCoverMOA Drug Mechanisms of Action
Set type: drug perturbation
Association: gene-small molecule associations by differential expression of gene following small molecule perturbation
Measurement: protein expression by mass spectrometry

High expression (100):
VMP1 TET1 CRIP1 TTLL4 RPL26 MIB2 SET HNRNPA1 H2AZ1 DPY30 EIF4EBP2 DNAJA1 SPTBN4 BDH2 STMN1 ATP6V1F RPL13A RPS20 TRIM28 TMED2 UBE2M ATF6B RPS26P11 PA2G4 TIMM8A
HMGB2 SNRPG TOMM5 H2BC18 PAFAH1B2 POTEI MED8 PPHLN1 FLNA FCHO1 SRSF4 KMT2B TWF1 CCT3 CNBP HSPA8 CSTB RPL32 MED29 AGAP2 AARSD1 PDLIM5 ACTN1 RPS7 RPL35A
SGMS1 TP73 ANAPC11 RPS10 PRDM16 TIMM8B FBLL1 HNRNPH2 IFFO1 HSPBP1 CFL1 LYAR TRIAP1 NUDC RAB10 MRAS SNRPB2 TPM4 TARS1 EEF1G NDUFS3 MAST3 RPL31 RPL5 LMNA
CMTM4 JPT1 CENPT GAPDH MIER3 COA4 SURF4 CASP8AP2 NOVA1 YWHAH TPM2 CALR RPL6 PMF1 NAP1L4 PTMA XTBD1 FAM76B PLEKHH2 LYPLA2 PTMS RPS23 PFN1 SLC16A6 LBR

Low expression (99):
- AZGP1 (alpha-2-glycoprotein 1, zinc-binding)
- ENTREP3 (endosomal transmembrane epsin interactor 3)
- ALKBH5 (alkB homolog 5, RNA demethylase)
- PKNOX1 (PBX/knotted 1 homeobox 1)
- PIP (prolactin induced protein)
- PLA2G12A (phospholipase A2 group XIIA)
- MCOLN3 (mucolipin TRP cation channel 3)
- KLHL17 (kelch like family member 17)
- ZNF526 (zinc finger protein 526)
- ATP9A (ATPase phospholipid transporting 9A)
- SLC4A3 (solute carrier family 4 member 3)
- ZG16B (zymogen granule protein 16B)
- WSB1 (WD repeat and SOCS box containing 1)
- C6orf141 (chromosome 6 open reading frame 141)
- SENP8 (SUMO peptidase family member, NEDD8 specific)
- RNPEPL1 (arginyl aminopeptidase like 1)
- SLC29A2 (solute carrier family 29 member 2)
- PGBD2 (piggyBac transposable element derived 2)
- ANKRD36 (ankyrin repeat domain 36)
- OSGIN1 (oxidative stress induced growth inhibitor 1)
- SPTBN5 (spectrin beta, non-erythrocytic 5)
- ALG10B (ALG10 alpha-1,2-glucosyltransferase B)
- LYST (lysosomal trafficking regulator)
- PKHD1 (PKHD1 ciliary IPT domain containing fibrocystin/polyductin)
- DNAH9 (dynein axonemal heavy chain 9)
- ABCC9 (ATP binding cassette subfamily C member 9)
- TTLL7 (tubulin tyrosine ligase like 7)
- CES2 (carboxylesterase 2)
- SLC6A9 (solute carrier family 6 member 9)
- TAPT1 (transmembrane anterior posterior transformation 1)
- EIF5A2 (eukaryotic translation initiation factor 5A2)
- DALRD3 (DALR anticodon binding domain containing 3)
- CHKB (choline kinase beta)
- FAM219B (family with sequence similarity 219 member B)
- TMEM39B (transmembrane protein 39B)
- NCKAP1L (NCK associated protein 1 like)
- POLH (DNA polymerase eta)
- ZNF239 (zinc finger protein 239)
- TMEM64 (transmembrane protein 64)
- CCDC73 (coiled-coil domain containing 73)
- TRIM68 (tripartite motif containing 68)
- ANKRD24 (ankyrin repeat domain 24)
- ELOVL6 (ELOVL fatty acid elongase 6)
- CAMTA2 (calmodulin binding transcription activator 2)
- ELF4 (E74 like ETS transcription factor 4)
- BRMS1L (BRMS1 like transcriptional repressor)
- AMOT (angiomotin)
- EEIG1 (estrogen-induced osteoclastogenesis regulator 1)
- CBR1 (carbonyl reductase 1)
- C6orf62 (chromosome 6 open reading frame 62)
- LMLN (leishmanolysin like peptidase)
- MNT (MAX network transcriptional repressor)
- FAM241B (family with sequence similarity 241 member B)
- PLEKHM1 (pleckstrin homology and RUN domain containing M1)
- NR1H2 (nuclear receptor subfamily 1 group H member 2)
- ZXDC (ZXD family zinc finger C)
- LIPH (lipase H)
- GPANK1 (G-patch domain and ankyrin repeats 1)
- DEF8 (differentially expressed in FDCP 8 homolog)
- CCSER1 (coiled-coil serine rich protein 1)
- BBS1 (Bardet-Biedl syndrome 1)
- MYH15 (myosin heavy chain 15)
- TRIB3 (tribbles pseudokinase 3)
- NLRC3 (NLR family CARD domain containing 3)
- ZNF22 (zinc finger protein 22)
- PARD6A (par-6 family cell polarity regulator alpha)
- PLEKHA3 (pleckstrin homology domain containing A3)
- CCDC66 (coiled-coil domain containing 66)
- FSIP2 (fibrous sheath interacting protein 2)
- SPATA33 (spermatogenesis associated 33)
- REV3L (REV3 like, DNA directed polymerase zeta catalytic subunit)
- PAH (phenylalanine hydroxylase)
- ZFHX3 (zinc finger homeobox 3)
- ACTN2 (actinin alpha 2)
- SAMD8 (sterile alpha motif domain containing 8)
- CPLANE1 (ciliogenesis and planar polarity effector complex subunit 1)
- ARG2 (arginase 2)
- CYP2U1 (cytochrome P450 family 2 subfamily U member 1)
- DLEC1 (DLEC1 cilia and flagella associated protein)
- HSP90AB4P (heat shock protein 90 alpha family class B member 4, pseudogene)
- PTBP1 (polypyrimidine tract binding protein 1)
- TFCP2L1 (transcription factor CP2 like 1)
- TMEM161A (transmembrane protein 161A)
- CCAR2 (cell cycle and apoptosis regulator 2)
- ZSCAN21 (zinc finger and SCAN domain containing 21)
- ZNF543 (zinc finger protein 543)
- TMBIM6 (transmembrane BAX inhibitor motif containing 6)
- TBP (TATA-box binding protein)
- RARA (retinoic acid receptor alpha)
- CEP295 (centrosomal protein 295)
- CGRRF1 (cell growth regulator with ring finger domain 1)
- ZNF532 (zinc finger protein 532)
- CCSAP (centriole, cilia and spindle associated protein)
- RNF135 (ring finger protein 135)
- NLGN2 (neuroligin 2)
- ITGA7 (integrin subunit alpha 7)
- IFFO2 (intermediate filament family orphan 2)
- PLCB1 (phospholipase C beta 1)
- CASP10 (caspase 10)

Link: https://pubchem.ncbi.nlm.nih.gov/compound/3002977
